Organism: Mus musculus
Source: Enrichr library HDSigDB Mouse 2021
Set type: gene signatures collected for Huntington's disease research
Resource: https://www.hdinhd.org/

Genes (765):
Abcc5 Abi1 Abi3 Abi3bp Acat2 Acin1 Acot1 Acsl3 Acss3 Actn1 Actn2 Acvr1c Acy1 Adam23 Adamts19 Adamts20 Adamtsl3 Adcy5 Adgb Adora1 Adora2a Adra1b Adra2c Aebp1 Aff4
Agap2 Ago4 Agpat4 Agpat5 Agt Ahctf1 Ahcyl1 Ak1 Ak9 Aldh1a7 Ankdd1a Ankrd34b Ankrd40 Anks1b Ano2 Ano3 Ap1s3 Ap3s1 Aph1a Aptx Aqp4 Arap2 Arfgef3 Arhgap32 Arhgef2
Arhgef3 Arl3 Arl6 Armc3 Arpp19 Arpp21 Arsg Asb2 Asic1 Aspa Aspg Astn1 Atg4c Atp2a2 Atp2b1 Atp2b2 Atp6ap1l Atp7a Atrx B3gat1 B3gat2 Bace2 Baiap2 Bax Bbox1
Bbx Bcl11b Bcl2l1 Bdh1 Bet1 Bin1 Bmp6 Bptf Brd3os Cables1 Cabp1 Cacna1b Cacna2d1 Cacnb3 Cacng6 Calml4 Calu Camk1g Camk2b Camk2n1 Camkk2 Capn2 Capsl Card10 Cat
Ccdc12 Ccdc157 Ccdc3 Ccnd2 Ccng1 Ccnl1 Ccser1 Cd163 Cd38 Cd4 Cd81 Cd82 Cd9 Cdc42ep2 Cdh18 Cdh22 Cdh8 Cdk12 Cdk19 Cdkl2 Cdkn1a Cebpa Cep295 Cep350 Cep41
Cerox1 Cers1 Cers2 Cfap161 Cfap91 Cgnl1 Chchd3 Chd2 Chga Chpt1 Chrm4 Chst11 Cibar2 Cldn11 Clip4 Clspn Cmtm5 Cmtm7 Cnmd Cnot1 Cnp Cnr1 Cntn6 Cntnap2 Coch
Col6a3 Coq8b Coro7 Cotl1 Cox6b2 Crip2 Cript Crocc Crtac1 Cryab Csmd3 Ctdp1 Ctsd Ctsh Ctso Ctxn1 Cx3cl1 Cxxc5 Cyp20a1 Cyp26b1 Cyp46a1 Cyp4x1 Dalrd3 Daw1 Dbndd2
Dcc Dcx Ddo Ddr1 Ddx46 Dennd5a Desi1 Dexi Dgke Dhrs1 Dido1 Dlgap3 Dmkn Dmxl1 Dnajb13 Dnajb2 Dnali1 Dock5 Dock7 Dok5 Dok7 Drc7 Drd1 Dtx1 Dtx4
Ednrb Efcab7 Efnb3 Egln1 Egr3 Ei24 Elof1 Emilin2 Eml1 Emp2 Enho Enpp2 Ep300 Epha6 Epha7 Ephx1 Eppk1 Erbb3 Erf Erh Ermn Ero1a Etnppl Etv4 Evi2a
Exph5 Fa2h Fads1 Fads2 Fam120c Fam162a Fam163b Fam167a Fam174a Fam20a Fam43a Fam81a Fbxl16 Fbxl2 Fgd3 Fgf7 Fibcd1 Firre Fkbp2 Fmnl1 Foxj1 Frmd8 Fry Ftx Fxyd1
Fzd10 Galnt1 Galnt18 Gap43 Gas2l1 Gas6 Gatad1 Gatm Gbx1 Gfap Gfod1 Gja1 Gjb1 Gjc3 Glipr2 Gna13 Golga3 Gpd1 Gpr12 Gpr139 Gpr26 Gpr37 Gpr83 Gpr88 Gprasp1
Gprc5b Gprin3 Gpx3 Greb1l Grin2c Grm1 Gsg1l Gsn Gstm2 H2ac13 H2ac4 H3c13 Hacd2 Hapln2 Has3 Hcfc1 Hdac5 Hdc Hecw1 Helz Herc1 Hey1 Heyl Hipk4 Hmgcs1
Hmgn5 Hnrnph3 Homer1 Hook1 Hpca Hras Hrh3 Hrk Hs3st2 Hsp90b1 Hspb8 Htr2c Htt Id1 Id2 Idh1 Idi1-ps1 Ier5 Ier5l Ifrd1 Igf2r Igfbp4 Igsf1 Igsf9 Il17rc
Il1rap Inhba Inpp5j Insr Insyn1 Ints2 Iqcg Iqub Irak2 Ism1 Itga5 Itgb4 Itih3 Itpk1 Itpkb Ivns1abp Jag1 Jcad Jmy Jun Jund Kank4 Kazn Kcna5 Kcnab1
Kcnc2 Kcnc4 Kcng4 Kcnh4 Kcnip3 Kcnj10 Kcnj16 Kcnk13 Kcnn1 Kcnq1ot1 Kif13b Kif6 Kifc3 Kit Klf10 Klf9 Klhl14 Klhl2 Klk6 Kmt2d Krt10 Krt9 Kyat3 Lbh Lbp
Lcat Ldlrad4 Lgi3 Lgi4 Lims2 Lin28b Lin7b Lingo3 Lmo2 Lpar1 Lpcat3 Lpcat4 Lpin3 Lrfn5 Lrig1 Lrp2 Lrrc10b Lrrc23 Lrrc34 Lrrc61 Lrrn3 Lrrtm4 Lst1 Luc7l Lxn
Lynx1 Mafa Mag Mal Manea Map3k13 Map6d1 Mapk8ip1 Mbp Mdm4 Mdn1 Meg3 Meig1 Meltf Mfsd2a Mga Mlip Mmp2 Mog mt-Co2 mt-Co3 Mthfd2 Mxra7 Mycbp2 Myh7
Myl12b Myo3b Myo9a N4bp3 Nat8l Ncln Ncoa2 Ndrg1 Ndrg2 Ndst3 Ndufa1 Neat1 Nefh Nefm Neto2 Nexmif Nf1 Nf2 Nktr Nkx6-2 Npas2 Npr3 Nptx1 Nrep Nudcd1
Nudt4 Nyap2 Ocrl Odc1 Ogfod1 Ogt Olig1 Opalin P2ry14 P2ry2 Padi2 Pappa Papss2 Paqr3 Paqr4 Paqr6 Pbrm1 Pbx4 Pcdh19 Pcdh7 Pcdha2 Pcdha7 Pcsk6 Pde10a Pde4d
Pde7b Pdgfd Pdxk Peg3 Penk Pex5l Pfkfb3 Pgpep1 Phactr1 Phip Phka1 Phyhip Pigc Pik3cd Pkig Pla2g7 Plcb1 Pld3 Plekha2 Plekhm3 Plk5 Pllp Plod1 Plp1 Pls1
Pltp Pm20d1 Pmepa1 Pmp22 Pmvk Pnpla7 Pogz Polr2a Polr3a Ppfia2 Ppil6 Ppp1cb Ppp1r12b Ppp1r16b Ppp1r1a Ppp1r1b Ppp1r9b Ppp2r2c Ppp3ca Prkag2 Prkcb Pros1 Prps2 Prr14l Prr18
Prrt3 Ptchd4 Ptgds Pthlh Ptma Ptp4a2 Ptpn5 Ptprn Pvalb Rab11fip4 Rab15 Rala Ranbp17 Rapgef6 Rapgefl1 Raph1 Rarres2 Rasa3 Rasd2 Rasgef1a Rasgef1b Rasgrp2 Rasl10b Rassf4 Rbfox2
Rbm24 Rbm3 Rbm39 Rbm5 Rc3h2 Rcor2 Rdh5 Relch Renbp Rgs14 Rgs4 Rgs9 Rhbdl3 Rhob Rictor Rida Rin1 Rin2 Riok1 Rnd2 Rnf227 Rnf25 Rnft1 Rnpc3 Rps6ka5
Rras Rsph1 Rsph10b Rsrp1 Rtkn Rtl1 Rtl5 Rxfp2 Ryr1 S1pr5 Samd1 Sbsn Scaf11 Scarb2 Scly Scn1b Scn2a Scn3a Scn3b Scn4b Scn7a Scrg1 Sdc4 Sdf2l1 Sec14l2
Sec61a1 Sec62 Sel1l3 Sema3c Sema3e Sema7a Septin4 Septin5 Serf2 Sesn3 Sfrp5 Sgk2 Sgpp2 Shc4 Shh Skil Slc12a2 Slc12a4 Slc14a1 Slc20a1 Slc25a21 Slc2a1 Slc35d1 Slc35d3 Slc38a10
Slc38a2 Slc39a8 Slc43a3 Slc44a1 Slc4a10 Slc5a11 Slc6a11 Slc6a19 Slc6a8 Slc6a9 Slc7a8 Slc8a2 Slco4c1 Slf2 Slitrk3 Slitrk4 Slitrk6 Smad7 Smchd1 Smim3 Smo Smox Smpd3 Snapc3 Sp7
Spag8 Sparc Sparcl1 Spata1 Spc24 Spire1 Spsb1 Sptan1 Sqle Srl Srrm1 Srrm2 Srsf6 Stac2 Stard10 Steap3 Stk32c Stmn4 Strn Stxbp5l Sulf2 Syndig1l Synrg Syt12 Syt2
Tafa5 Tagln Tal1 Tasor2 Tbc1d12 Tcp11 Tekt1 Tesc Tesk2 Tex264 Tgs1 Th Thbs4 Tia1 Tlcd1 Tmeff1 Tmem121b Tmem125 Tmem135 Tmem150b Tmem229b Tmem231 Tmem232 Tmem245 Tmem278
Tmem47 Tmem63a Tmem86a Tmem98 Tmod1 Tnfaip6 Tom1l1 Tomm6 Tor3a Tpm1 Tppp Tppp3 Tpr Tprkb Tprn Trh Trio Trip12 Trpm7 Tspan12 Tspan2 Ttc12 Ttll9 Ttn Ttyh2
Tuba4a Tubb4b Txnip Ube2ql1 Ubtd1 Ubtf Ubxn10 Uck2 Ucma Ufsp1 Unc13b Unc5b Unc79 Unc80 Usf2 Usp34 Vamp1 Vegfa Vezt Vip Vps13c Vstm4 Vwa1 Wasf3 Wsb1
Wwtr1 Xkr4 Xrn1 Zbtb16 Zdbf2 Zdhhc14 Zdhhc22 Zfc3h1 Zfhx4 Zfp36l2 Zfyve28 Zgrf1 Zkscan8 Zswim8 Zup1

Gene set: Genes Changed In The Astrocytes Of R6/2 Mice Vs WT At 1 Month Old GSE124846
Study: GSE124846
